KDR.PDGFRB CPC017 MCF7 24H:BRD-K20287671-001-03-6:10
Homo sapiens, KEA3, L1000FWD kinase drug targets library

Content: genes that change under drugs that target the kinase (L1000)

Genes (454):
PSPH, PWP1, YWHAQ, CCND2, JCHAIN, TK1, HSPA4L, HMGB3, KIF2C, STXBP6, DSTN, TCEAL9, TRIM22, LYRM4, NID2, HYAL1, RFC2, FHL1, CAB39, COPS7A, DTL, HS2ST1, FARP1, SFN, MSLN,
DDIT4, CFB, USP18, ASAP2, CALD1, BCL11A, RPL31, CCNA2, RANGAP1, ABCA8, CDCA3, NDP, EIF5, CD14, UBE2S, TCN1, ABLIM1, BTG3, THOC7, EIF1, CDC25A, LGALS3, SELL, CLNS1A, SRSF5,
RPS27L, AREG, CMAHP, CA12, CTSS, LXN, ENO1, SKA1, CDKN1A, TUBA1A, ITGA6, GAS2L1, PPOX, TSPAN7, CSRP2, KYNU, PLAT, AURKB, PAPOLA, BTK, KLK10, SRP72, GAS7, DAB2, ZSCAN18,
ID2, RIPOR2, RRM2, PEG3, ANGPT1, EXO1, CITED2, MKI67, MAP7, RFC3, CHST2, SPATA20, SUCLG2, PLIN2, EFEMP1, BTG2, U2AF1, GBE1, IER5, ATP1A2, MCM10, CENPU, CYB5R3, ZNF217, SCN3A,
CYTL1, PDGFD, PFDN4, SYNE3, GATA6, HNRNPH1, ATAD2, DIPK1A, H2AC25, TIMP3, FIS1, NUSAP1, ASF1B, N4BP2L1, PTP4A3, RRP8, ANXA5, MT1M, WTAP, BDH2, MEIS3P1, CAV2, H1-10, COL5A1, NPTX1,
MT1E, MAP3K8, ARHGEF10, SERPINH1, PCP4, TOP2A, ZW10, SHB, H2BC21, EPB41L4B, MT1H, KDELR3, SPTBN1, RHOB, COMMD8, HNRNPM, BEX4, CDKN3, IL6R, IGFBP5, GOLGA8A, MYL9, BMP4, SLC17A9, BIRC5,
ADGRG6, SULF1, PTTG1IP, JUP, IL13RA2, IGKC, CENPE, MDM2, STK32B, EIF2S3, MT1HL1, TGIF1, AGTR1, BHLHE41, WDR7, TUSC3, TRIM44, TFPI, RBM7, CD36, PLA2G2A, ANXA4, GTSE1, IGL, P3H2,
CILP, ADAMDEC1, MBTPS1, PDCD4, OGT, PCCA, IGKV1-5, CHMP4A, TFB2M, MBP, RAB25, RFK, CDC45, GPRC5A, CEP57, P4HB, PODXL, AEBP1, RRBP1, PHLDA1, ZWILCH, PDAP1, USP3, ODC1, CIT,
IFITM2, NAMPT, CLPTM1, DAPK1, SLC26A3, GNG11, PEBP1, SCD, GOLGA8B, MAP3K5, CDCA8, TFEC, APOBEC3A, NR4A1, IFITM1, MT1G, DHRS2, TMEM126B, FBN2, SCCPDH, CD24, MYBL2, LY75, MT1F, CLDN18,
SEC61B, RPL36, RALB, DUSP5, TACC1, DDX11, ECI2, TUBB, GSTM3, CAPZA2, APOBEC3B, ANPEP, CXCL12, SELENOP, TACC3, UCHL1, SRI, CEP55, JMJD6, RBP4, TPM4, GLDC, TULP3, SLC15A2, RGS1,
KIF14, MEIS2, IGLL3P, PDLIM4, PDCD2, HMOX1, LAPTM5, SRSF11, PAPSS2, TM2D1, IGBP1, DUSP4, PLEKHM1, OSBPL8, PTPRN2, CTNNB1, SMYD2, LCK, TMED9, CCL8, PBK, PRKCB, MRPS16, TFAP2C, NIPSNAP2,
RFC5, ZMAT3, RARRES1, APLP2, TPD52, CHAC1, CLCA4, COL13A1, MDFIC, DOCK4, KCNMA1, H2BC5, MT2A, CALB2, LIMCH1, MKNK2, MID1, DYNLT1, AUTS2, PITX1, S100P, NIT2, IL6ST, NKX3-1, TYROBP,
KIF11, GUCY1A1, NDNF, CORO1A, AHNAK, TEX10, TSC22D1, LRRC17, CASP2, ZEB1, HAL, C2CD2, H2AC6, HNRNPAB, RYK, DCLK1, FABP1, STK26, MYLIP, PRC1, KIF5B, AOC1, SELENBP1, VCAN, ABAT,
CDC42EP3, SESN1, SLC16A1, KIF18A, CTSH, NCAPH, MTDH, POSTN, RAD51, FASN, METRN, CRYL1, NDUFB5, MTMR11, CLTC, PLEK2, NEK2, SLC7A11, MXRA7, SERPINB6, KLK11, PPA2, COL4A5, KCTD12, TXNIP,
CDC6, KIF23, COL11A1, SUV39H1, AGRN, SPTSSA, GPD1L, ANO1, BCL2A1, VLDLR, RPF1, PHACTR1, A2M, FEN1, SLC25A36, TAC1, PLK1, MRPS2, SRPX, ABHD2, DNAJA3, TRIB2, FOXM1, LGR5, DDX17,
SPAG5, MEF2A, SDF2L1, NANS, TBC1D31, NETO2, ANXA10, LRP8, SMC4, PDXK, CDH11, NCAPG, RRS1, IGHM, CPM, CRIP1, VEGFA, CD74, TNC, ACSF2, N4BP2L2, H2AZ2, LDOC1, BEX3, EIF5A,
KIF20A, CDK2AP1, LDHB, TYRP1, CSNK1G3, LRRN3, PBLD, LIG1, GADD45A, PPP2R5E, LSM5, MT1X, ARHGAP29, CA9, CAV1, TSPAN13, PLAGL1, EAPP, TSC22D3, FGFR1, GGH, TMT1A, ALOX5AP, CENPA, ZDHHC4,
EPCAM, CKAP4, SOX9, POLR2H, PDZD2, ADD3, CLU, MTUS1, KCNJ2, MELK, GEM, TNFRSF10B, ADA2, PTX3, CXCL14, PCOLCE, GNAS, RAP1GAP, LRP4, MORC4, BEX1, C1D, ZBED5, HSP90B1, THY1,
CTSE, ACSM3, SLPI, CST3
